CPD001 MCF7 6H-disulfiram-10.0
Homo sapiens, Enrichr library LINCS L1000 Chem Pert

Set type: genes differentially expressed after treatment with a drug or compound
Resource: https://clue.io/

Up-regulated or higher (125):
ADCYAP1, CACNG4, HS6ST1, ENSA, TM2D3, HSP90B1, MARCKS, HOXA1, ARPC2, PPIL2, DBH, IGF2R, GLI2, IL16, DNASE1L1, NREP, PTPRC, ZNF148, ANKRD12, CAV2, NCR3, FDFT1, SH3BP5, HNRNPH2, APEH,
CDHR1, HLF, SGCB, MT1G, GPATCH1, BATF, FZD1, ITCH, BHLHE40, XYLB, BNC2, SMC1A, CEP68, AHNAK, ASIC2, BHMT, ABHD6, CAT, DDX28, EIF1AX, COL1A1, CLN3, ATG9A, ZNF586, CDC40,
CCR9, UTP25, CHEK1, DNAI2, CREB3L1, STIMATE, ATP6V0E1, BBS4, IL22RA1, RBMX, DICER1, ALDH3A1, CAPZA2, CYP4F11, CEP76, ABHD2, BPESC1, ARID4A, COLGALT2, HEMK1, GATD3, DMWD, TCERG1, HLTF, MEIS3P1,
ACAA2, FOXC2, DCAF6, ERLIN1, RAC2, MTMR7, SMNDC1, AASS, DPM2, NOTCH1, RBM6, MIA2, GFAP, ASXL2, CFH, EBAG9, TLCD3A, TBC1D1, ARHGAP28, NEU2, PKP3, ERAL1, SZRD1, GRAMD1B, CAPRIN1,
NALF1, HNF4G, AP1M2, MAP2K2, CACNG5, CD81, HEBP1, DOCK6, PAX8, LST1, C5, PROM1, NR0B2, NTRK2, ADRA1A, HOXA11, FAM149B1, CLU, DCAF11, IGFALS, ERG, HNRNPAB, FBXW10B, NBR1, AKR1B1

Down-regulated or lower (66):
CHML, DICER1, GGA1, ERG28, NRG1, IL6ST, ALDOA, SUGCT, COPB2, ZNF862, DAG1, OPLAH, ATP6V1D, EFCAB14, GNRHR, CLPP, TMEM97, ATXN7L1, LSR, ASS1, DAXX, DYNLL1, IPO13, AP3S2, COL4A3,
CDH11, JMJD6, BABAM2, BAD, TAF6, DBP, ASPN, ALDH9A1, ATP6V0E1, OXCT1, CTTN, COPS8, ATP6V0C, ADK, PLSCR2, CLEC1B, DDX17, PLEKHM1, CBLB, CALU, CELA2B, ZNF274, LINC00588, FLJ11292, BLK,
CCNC, ANXA9, JMJD7, BEND5, ARFGEF1, AASDHPPT, CRB1, POP4, HBS1L, FBRS, FKBP4, FZD7, DHX29, CASP7, NR1H2, CD33
